Organism: Homo sapiens
Source: Enrichr library LINCS L1000 Chem Pert
Set type: genes differentially expressed after treatment with a drug or compound
Resource: https://clue.io/

Up-regulated or higher (109):
- RPA2 (replication protein A2)
- ACAA2 (acetyl-CoA acyltransferase 2)
- HEATR1 (HEAT repeat containing 1)
- IGSF3 (immunoglobulin superfamily member 3)
- ABCB6 (ATP binding cassette subfamily B member 6 (LAN blood group))
- PREP (prolyl endopeptidase)
- IDH3A (isocitrate dehydrogenase (NAD(+)) 3 catalytic subunit alpha)
- CYP2E1 (cytochrome P450 family 2 subfamily E member 1)
- P2RY14 (purinergic receptor P2Y14)
- SYT11 (synaptotagmin 11)
- CDC14B (cell division cycle 14B)
- TAF6 (TATA-box binding protein associated factor 6)
- APMAP (adipocyte plasma membrane associated protein)
- ANPEP (alanyl aminopeptidase, membrane)
- FLJ42627 (uncharacterized LOC645644)
- ITGA4 (integrin subunit alpha 4)
- COPS8 (COP9 signalosome subunit 8)
- PDGFRL (platelet derived growth factor receptor like)
- MAP2K2 (mitogen-activated protein kinase kinase 2)
- COPZ1 (coat protein complex I subunit zeta 1)
- TEAD3 (TEA domain transcription factor 3)
- FGFR4 (fibroblast growth factor receptor 4)
- NPAS2 (neuronal PAS domain protein 2)
- JAG2 (jagged canonical Notch ligand 2)
- IMPDH1 (inosine monophosphate dehydrogenase 1)
- TAX1BP1 (Tax1 binding protein 1)
- KRT31 (keratin 31)
- IFT122 (intraflagellar transport 122)
- ASB8 (ankyrin repeat and SOCS box containing 8)
- RBCK1 (RANBP2-type and C3HC4-type zinc finger containing 1)
- PGAM1 (phosphoglycerate mutase 1)
- GRM5 (glutamate metabotropic receptor 5)
- FBXO9 (F-box protein 9)
- DKFZP434A062 (uncharacterized LOC26102)
- ARHGAP19 (Rho GTPase activating protein 19)
- AASS (aminoadipate-semialdehyde synthase)
- PPP2R5D (protein phosphatase 2 regulatory subunit B'delta)
- DUSP11 (dual specificity phosphatase 11)
- AFF1 (ALF transcription elongation factor 1)
- BCL7C (BAF chromatin remodeling complex subunit BCL7C)
- ABCF2 (ATP binding cassette subfamily F member 2)
- GNRHR (gonadotropin releasing hormone receptor)
- NPHS2 (NPHS2 stomatin family member, podocin)
- PCLAF (PCNA clamp associated factor)
- SYT1 (synaptotagmin 1)
- NEUROD6 (neuronal differentiation 6)
- KIAA0319L (KIAA0319 like)
- ARFGAP1 (ARF GTPase activating protein 1)
- HTR3A (5-hydroxytryptamine receptor 3A)
- CALU (calumenin)
- DR1 (down-regulator of transcription 1)
- HLA-DRA (major histocompatibility complex, class II, DR alpha)
- KRT6A (keratin 6A)
- PSG1 (pregnancy specific beta-1-glycoprotein 1)
- GNAT1 (G protein subunit alpha transducin 1)
- ARMH3 (armadillo like helical domain containing 3)
- COCH (cochlin)
- TANC2 (tetratricopeptide repeat, ankyrin repeat and coiled-coil containing 2)
- ALDH7A1 (aldehyde dehydrogenase 7 family member A1)
- NBR1 (NBR1 autophagy cargo receptor)
- KNL1 (kinetochore scaffold 1)
- PPP1R14B (protein phosphatase 1 regulatory inhibitor subunit 14B)
- HUS1 (HUS1 checkpoint clamp component)
- LGALS8 (galectin 8)
- CACNA1I (calcium voltage-gated channel subunit alpha1 I)
- GJD2 (gap junction protein delta 2)
- NPHS1 (NPHS1 adhesion molecule, nephrin)
- ANK2 (ankyrin 2)
- COMMD8 (COMM domain containing 8)
- APOF (apolipoprotein F)
- P2RY2 (purinergic receptor P2Y2)
- ATP5F1D (ATP synthase F1 subunit delta)
- IPO7 (importin 7)
- TAPBPL (TAP binding protein like)
- NCKAP1 (NCK associated protein 1)
- ARSD (arylsulfatase D)
- OGFRL1 (opioid growth factor receptor like 1)
- CCND2 (cyclin D2)
- PLCE1 (phospholipase C epsilon 1)
- PHACTR1 (phosphatase and actin regulator 1)
- MTCL1 (microtubule crosslinking factor 1)
- JMJD7 (jumonji domain containing 7)
- NOX4 (NADPH oxidase 4)
- MEAK7 (MTOR associated protein MEAK7)
- ENPP1 (ectonucleotide pyrophosphatase/phosphodiesterase 1)
- PDGFRA (platelet derived growth factor receptor alpha)
- NCR3 (natural cytotoxicity triggering receptor 3)
- LMO4 (LIM domain only 4)
- ECPAS (Ecm29 proteasome adaptor and scaffold)
- CPD (carboxypeptidase D)
- PATJ (PATJ crumbs cell polarity complex component)
- PARD3 (par-3 family cell polarity regulator)
- LRRC14 (leucine rich repeat containing 14)
- DSN1 (DSN1 component of MIS12 kinetochore complex)
- PNMA2 (PNMA family member 2)
- MTMR7 (myotubularin related protein 7)
- HEMK1 (HemK methyltransferase 1, mitochondrial release factors N(5)-glutamine)
- ATP6V0A1 (ATPase H+ transporting V0 subunit a1)
- LIMCH1 (LIM and calponin homology domains 1)
- PRPF18 (pre-mRNA processing factor 18)
- ATP5MJ (ATP synthase membrane subunit j)
- GZMK (granzyme K)
- KRT8P12 (keratin 8 pseudogene 12)
- RELB (RELB proto-oncogene, NF-kB subunit)
- HUNK (hormonally up-regulated Neu-associated kinase)
- ZBTB24 (zinc finger and BTB domain containing 24)
- KCTD7 (potassium channel tetramerization domain containing 7)
- MEIS3P1 (Meis homeobox 3 pseudogene 1)
- PTN (pleiotrophin)

Down-regulated or lower (49):
ARFRP1 CD164 DPY19L2P2 AP1M2 CIB2 RRN3 KLHDC2 DNPH1 DSC2 KNOP1 DUSP7 FEV FOXF1 RASGRF1 ATXN7L1 CACNG4 ATP6V1F BIRC5 HBB CREBBP CLEC7A BMP8A BCR ARHGAP33 ACVR2B
FUT8 CAMSAP1 ASPN ADCK2 CTSZ NXT1 ADRA1A EIF5A ADA CTNND1 DPM2 IGFBP3 KIF1B INVS IFNA2 GREM1 CLDN7 CLINT1 RNF34 GH1 ASIC3 FBRS BBX CD44

Set: CPC006 HT115 6H-BRD-K19922318-10.0
